A549 TUBASTATIN A HCL 10NM 24H
Homo sapiens, Enrichr library Sciplex Drug Perturbation Signatures 2025

Set type: genes differentially expressed after treatment with a drug or compound
Resource: https://jaspar.elixir.no/

Up-regulated or higher (499):
SOAT1, RPS15, RABL6, NAMPT, COASY, RAD51B, FAM120A, HNRNPUL1, SPIRE1, OSMR, TMEM106B, SYNCRIP, DPEP2, HSP90B1, RAB33B, NAE1, PARK7, BRD9, CENPE, TSPAN14, ETFB, DHX36, CLASP2, SSBP3, RNGTT,
MYO1E, MYADM, SUPT16H, NOSIP, CTBP2, PPP3CA, DMWD, SCD, UQCR11, PERP, ARID1B, ATP5F1E, GSTP1, DDX56, PRDM2, CBX1, GNPDA1, KRT8, CORO1C, CHD1, EZR, GTPBP4, TPT1, GPBP1, DNAJC5,
GAPDH, SMG1, RSPO3, URB1, PRKDC, CYB5R3, EIF4G1, SPAG1, ZC3H14, NFX1, PITPNM2, SLC12A2, KRT81, POTEF, SDF4, RORA, RNFT2, MRPL19, KIF14, PALLD, SEC62, LDHA, BPNT2, CLIP1, CST3,
APRT, ASXL2, GRTP1, HMGB1, RAI1, EGFR, PCLO, IGF1R, NDUFS1, FTH1, ZFP36L1, PKM, TNFRSF10A, TKT, CHD3, BDP1, HMBOX1, ZNF704, TIMM50, WDFY1, BLTP1, PDE4B, BTBD10, LRPPRC, BOD1L1,
MUSK, MCM8, PRR11, CPSF2, TRIM16, FBXO28, CLSTN1, LUZP1, FRK, RTN4, TMEM164, ATOX1, PPP4R3B, ATP2B1, RPS14, MKI67, AKR1B10, EEFSEC, GTF2IRD1, ATP5MC1, USP9X, AFF4, XRCC6, ACSL3, RSPH3,
SEC63, PARN, FOXRED2, TGOLN2, ATP2A2, UBR5, ADRM1, INTS2, SPTAN1, RNF4, PRAG1, ACTN1, STRBP, TLN1, MYOF, RNASE1, ENO1, RPL18, PAWR, TK1, WDR5, EGLN1, ALDH3A1, TSC2, PHAX,
HSPH1, TMEM44, LDHB, HMGA1, CREBBP, AFG2A, MCM10, MUC5AC, GAB2, H2AZ2, TMOD3, ACBD3, PHB2, RPS27A, TCTN3, TXLNG, MPRIP, ARID1A, POLR2L, TAOK3, CALR, WDR82, RPS12, NIPA1, VIM,
LUC7L3, DCP1A, PCM1, SOCS6, TBCB, EPB41L1, FOXM1, FTL, RHOA, RPS7, CLN8, ANXA2, COPA, RPL13A, ABLIM1, STT3B, CTSD, WWTR1, DNTTIP2, B4GALT5, RPS25, RPL26, FAU, RPL4, GLI2,
ASPH, YWHAZ, IGFBP3, RPLP1, CAMK2G, CEBPZ, FOXK1, ZER1, CAPRIN1, GLB1, UBE4A, LRP6, CCT3, SLC9A1, AOPEP, UBE2G1, FAM133B, EEF1A1, AKR1C2, SLC1A5, ADCY9, TM4SF20, PRDX1, RPS21, EPC1,
BRI3BP, SETX, ITGB5, GCLM, MRPL41, MED13L, MRPS35, ZNF195, TPI1, CENPK, RNPS1, ARPC3, JOSD1, PBX1, TGFB2, SHCBP1, LPCAT3, CENPP, VWA8, TAGLN2, RPLP0, KRT18, TPX2, AKR1C3, CINP,
ANP32B, CDC25C, THAP12, RBL1, SCAMP1, PRPF8, EEF1B2, DIXDC1, FADS2, CLU, ASCC2, BUB1, SLC7A5, HSP90AA1, ZNRF3, PSIP1, BSG, DHX30, GSE1, MAP7, XPO5, MOSMO, JAK1, ACLY, PHACTR4,
DECR1, XRN2, PSMD11, COL4A2, H3-3B, GRB2, SIK3, CUEDC1, MAP1B, SLC38A10, ABHD12, RPL35, UBB, PCLAF, MAPK8, KHDRBS1, FAF2, SCD5, FTSJ3, PRELID1, MTUS1, GTF3C1, SMC3, TRAM1, RERE,
POLR2A, TPM2, MRPS34, KDM2A, CELF1, MRPL13, TLE5, RBM15, SNRPA, MRPL30, TAF15, CUL3, RPL29, TCF7L1, LMNA, EZH2, TUBB, PLCH1, XRCC5, ZBTB38, CTTN, PSMD4, HSP90AB1, ADCY8, UCHL1,
SOS2, LARGE1, DNM1L, PARD3, ASPM, CDC42EP4, RSL24D1, TPM3, RPS6, SRGAP2B, CCDC88A, RPL27, ZBTB20, TM4SF1, UQCRH, BUD23, CRIM1, KIF21A, AKIRIN1, TTC3, IGSF11, COPB1, MYEOV, WDR7, DMTF1,
BCAP29, SFT2D2, RPL7A, ERBB2, SBNO1, LBR, TOP2A, ALDH1A1, BTBD2, POLK, SUZ12, KIAA0319L, LRIG1, ALG3, MPHOSPH9, TMTC3, FLNB, NUF2, UBL4A, AP2A1, EXOC4, PTMA, MAN1A2, NAA50, SET,
IP6K2, RPS3, NOP56, ITFG1, SUPT5H, RPAIN, VOPP1, PRRC2C, ARHGAP10, GANAB, EPRS1, RASAL2, ANKRD11, CKAP5, DNAJA1, PNN, GPC1, TCF7L2, TET1, PDIA6, GMCL1, DCBLD2, PPP6R3, PLD2, FNBP4,
IRS2, LAMTOR4, PM20D1, GTF2H3, GFOD2, GPX2, MCM7, DNAJC9, PSPC1, DDX27, USP22, TOMM40, ACTN4, FLNA, WDR54, ACACB, AHNAK2, GK5, CDV3, S100A4, IMP4, SDC1, SLF1, AKR1C1, CENPF,
PPIB, EIF3B, TASOR2, RPSA, RPS6KA3, COX5B, PUM1, MTIF2, NR2F2, HACL2, SMOX, NUFIP2, CEP128, RAB34, PLOD3, TSR1, EIF1, SYNJ2, TRRAP, SRSF11, BAZ1B, LDAH, CORO2A, ITGB1, APLP2,
BAZ2A, SNX17, CHML, EMSY, RAD21, ARPC2, DSPP, BASP1, SLC31A1, PRPF40A, NPC1, ARB2A, HSPD1, IL6ST, FLOT2, LRRFIP1, PHGDH, PTPN11, FBXO17, MRPL12, JOSD2, SLC3A2, SLC25A23, DHX29, AP3B1,
PKN2, KIF18B, HGS, ZMYND8, TMEM59, IGFBP4, RBBP7, ATP5MG, NUP62, NRP1, NQO1, PCNX4, EIF5AL1, VCL, MYO19, CCT2, MCM4, ALMS1, KIF5B, RCAN2, RRBP1, CDK5RAP2, SPG21, TP63

Down-regulated or lower (499):
AAGAB AAK1 ABCB9 ABCC1 ABCC2 ABCC3 ABCC4 ABL2 ABR ACACA ACBD5 ACYP2 ADGRV1 AFF1 AGAP1 AHI1 AK1 AKT3 ALCAM ANAPC5 ANK3 ANKRD17 ANKRD27 ANKRD44 ANP32A
ANXA4 AP2A2 AP2B1 APBB2 APP ARHGAP17 ARHGAP26 ARHGEF28 ARIH1 ARL15 ARRB1 ASAP1 ASH1L ATG7 ATIC ATP1B1 ATXN1 ATXN2 ATXN3 ATXN7L1 AVL9 BAIAP2L1 BCAS3 BICD1 BIN3
BLTP2 BLVRB BMERB1 BMPR1B BRAF BRWD1 BTBD7 C1RL C2CD5 CA12 CACNA1D CADM1 CAMK1D CAMK2D CAMKMT CAPN2 CATSPERB CCAR1 CCDC138 CCNY CDC42BPA CDK19 CDK8 CDR2 CEP170
CFDP1 CFLAR CHCHD3 CHTF8 CLIP2 CLIP4 CLTC CMIP CNNM1 CNNM2 CNOT2 CNST CNTN1 CNTNAP3 CNTNAP3B COBL COG5 COX8A CP CPEB4 CPLANE1 CRK CRTC3 CSNK1G3 CSPP1
CSTF3 CUL4A CUX1 CYB5B DAPK1 DCAKD DCBLD1 DEAF1 DHRS3 DHX57 DIAPH2 DNAJC3 DNMT3A DOCK1 DOCK8 DSCAML1 DSTYK DYM DYRK1A ECHDC2 EEF2K EFNA5 EHBP1 EIF2B3 EIF4G3
ELL2 ELMO1 EPC2 EPHX1 EPS8 ERBIN ERC1 ERMP1 ESYT2 ETF1 EVI5 EYA4 FAM168A FAM177A1 FAM222B FANCL FBXL17 FBXL20 FBXW8 FCGBP FCHSD2 FDPS FGA FGG FHIT
FKTN FN1 FNDC3B FOCAD FRMD3 FUS GABRB3 GART GATAD2A GATAD2B GBE1 GDF15 GFPT1 GGA2 GGNBP2 GLG1 GLS2 GMDS GMPS GNB5 GOLGA4 GPATCH8 GPCPD1 GPR39 GPRC5A
GRAMD1A GRID1 GRIN2B GSPT1 GSR HACD1 HEATR5B HECTD4 HERC1 HIF1A HIP1 HIPK2 HIPK3 HLCS HNRNPL HNRNPM HPCAL1 HS2ST1 IDE IGF2BP3 IL13RA1 IMMP2L INPP4B IQCB1 IQGAP1
IRS1 ITPR2 JMJD1C JUP KANSL1 KDM5B KDM6A KIAA1671 KIF13A KLF3 KLF6 KLHL24 KMT5B KYNU LARP4B LDLR LDLRAD3 LETMD1 LGALS12 LGR4 LHFPL2 LLGL2 LNX1 LONP2 LPAR1
LPP LRBA LRMDA LSM14A LTBP1 MAGED1 MAGI2 MAP2K4 MAP3K10 MAP3K20 MAP4K3 MAVS MBNL1 MBTD1 MCU MED13 MEGF9 METTL16 MFHAS1 MGAT5 MIER1 MKLN1 MLLT10 MORF4L2 MTHFD1L
MUC5B MYCBP2 MYH9 MYO10 MYO18A MYO1B MYO1D MYO5A N4BP1 N4BP2L2 NBEA NCEH1 NCOA2 NCOA3 NCOA7 NDUFAF6 NEDD4 NF1 NFAT5 NFATC2IP NHSL1 NINL NLK NOSTRIN NPLOC4
NR6A1 NRCAM NSD2 NSMCE2 NT5C2 NUCB1 NUCKS1 NUMB NUP160 OGDH OLA1 OPHN1 OSBPL9 OTUD7B OXSR1 PAN3 PARD3B PATJ PCDH9 PCED1B PCSK5 PDE3A PDE4D PDE7A PDE8A
PDLIM5 PDS5A PDXK PEAK1 PGM2L1 PHC3 PHF21A PHLPP2 PHYKPL PI4KA PICALM PIGB PIK3C2A PIK3C2B PIKFYVE PLA2G4A PLCB1 PLCB4 PLCE1 PLD5 PLPP1 PLXNA2 PNKP POC1B PPCDC
PPP1R9A PRKCE PRKCSH PRKD2 PRMT7 PSD3 PSME4 PTGR1 PTK2 PTPN12 PTPRM PUM2 R3HDM1 RAB11FIP3 RAB1A RAB6A RABGAP1L RALGAPA2 RALY RAP1GAP2 RAPGEF1 RASSF3 RBCK1 RBFOX3 RBM25
RBM6 RBPMS RFX2 RGS17 RHEB RHPN2 RICTOR RILPL1 RIOK3 RNF145 RNF19A RNF216 ROBO1 RPH3AL RPS11 RPS23 RRAS2 RSL1D1 RUFY1 SBF2 SCAF11 SCN9A SDCCAG8 SEC11A SEMA3C
SERPINE1 SETBP1 SETD2 SETD3 SFTPA2 SGMS1 SH3KBP1 SH3PXD2A SH3RF1 SHANK2 SHLD1 SHLD2 SIK2 SIPA1L1 SIPA1L3 SLC20A2 SLC22A3 SLC23A1 SLC35D2 SLC4A7 SLC7A1 SLC7A6 SLCO3A1 SMAD3 SMC5
SNRNP70 SOS1 SOX4 SPATS2 SPATS2L SPECC1 SPG11 SPIDR SRC SREBF1 SRPK2 ST6GAL2 STAT3 STAT5B STIP1 STK39 STRN STRN3 SUFU SUMO1 SYT1 TACC2 TANGO6 TANK TAX1BP1
TBCE TCERG1 TFPI TGFBR3 THOC2 THRB THSD4 TIMM23 TLK2 TM9SF4 TMBIM6 TMC5 TMEM117 TMEM41B TNFAIP1 TNFSF15 TNKS TNS4 TOGARAM1 TOP6BL TRAPPC12 TRAPPC8 TRIM24 TRIM37 TRIP4
TRPC4AP TRPM7 TSPAN3 TTC1 TTC17 TTC19 TTC28 TULP4 TXN2 TXNRD1 UBE2D3 UBE2E1 UBE2H UBE2K UBE3C UBR2 UBTF UCK2 UIMC1 UNK USP34 USP37 USP40 UTP18 VPS13A
VPS13B VPS54 VPS8 VSIG10 VTA1 VTI1A WDR26 WDR33 WRN WSB1 WWOX XIAP YAP1 YLPM1 YWHAQ ZC3H8 ZC3HAV1 ZFAND3 ZFAND6 ZFHX3 ZFR ZNF207 ZNF367 ZNF566
